Gene list: CPC003 HCC515 24H-xylazine-10.0
Species: Homo sapiens
Database: Enrichr library LINCS L1000 Chem Pert
Set type: genes differentially expressed after treatment with a drug or compound
Resource: https://clue.io/

Up-regulated or higher (85):
- ABCG1 (ATP binding cassette subfamily G member 1)
- ABHD2 (abhydrolase domain containing 2, acylglycerol lipase)
- ACOX3 (acyl-CoA oxidase 3, pristanoyl)
- ADD3 (adducin 3)
- ADRA1A (adrenoceptor alpha 1A)
- ADRA2B (adrenoceptor alpha 2B)
- ADRB1 (adrenoceptor beta 1)
- AGO2 (argonaute RISC catalytic component 2)
- APOBEC3A (apolipoprotein B mRNA editing enzyme catalytic subunit 3A)
- ARFIP1 (ARF interacting protein 1)
- ARHGAP19 (Rho GTPase activating protein 19)
- ARHGAP22 (Rho GTPase activating protein 22)
- ARID5B (AT-rich interaction domain 5B)
- ASRGL1 (asparaginase and isoaspartyl peptidase 1)
- ATOSB (atos homolog B)
- ATXN10 (ataxin 10)
- BEX4 (brain expressed X-linked 4)
- BTBD2 (BTB domain containing 2)
- BTF3P11 (basic transcription factor 3 pseudogene 11)
- C2orf68 (chromosome 2 open reading frame 68)
- CA12 (carbonic anhydrase 12)
- CARHSP1 (calcium regulated heat stable protein 1)
- CCDC85C (coiled-coil domain containing 85C)
- CCNC (cyclin C)
- CD80 (CD80 molecule)
- CENPC (centromere protein C)
- CERS4 (ceramide synthase 4)
- CHML (CHM like Rab escort protein)
- CLSTN3 (calsyntenin 3)
- CLTB (clathrin light chain B)
- CNOT3 (CCR4-NOT transcription complex subunit 3)
- COX7A2L (cytochrome c oxidase subunit 7A2 like)
- CPSF7 (cleavage and polyadenylation specific factor 7)
- CSF2RA (colony stimulating factor 2 receptor subunit alpha)
- CTNNA1 (catenin alpha 1)
- CTTN (cortactin)
- CYP1A2 (cytochrome P450 family 1 subfamily A member 2)
- CYTH1 (cytohesin 1)
- DDX6 (DEAD-box helicase 6)
- DGCR6L (DiGeorge syndrome critical region gene 6 like)
- DNAJA2 (DnaJ heat shock protein family (Hsp40) member A2)
- EDA (ectodysplasin A)
- EHD2 (EH domain containing 2)
- EML3 (EMAP like 3)
- EPS15 (epidermal growth factor receptor pathway substrate 15)
- ETF1 (eukaryotic translation termination factor 1)
- FCN2 (ficolin 2)
- FOXG1 (forkhead box G1)
- GART (phosphoribosylglycinamide formyltransferase, phosphoribosylglycinamide synthetase, phosphoribosylaminoimidazole synthetase)
- GH1 (growth hormone 1)
- GJB5 (gap junction protein beta 5)
- H2AX (H2A.X variant histone)
- H4C4 (H4 clustered histone 4)
- IFNA2 (interferon alpha 2)
- IL16 (interleukin 16)
- IRS4 (insulin receptor substrate 4)
- ITGA6 (integrin subunit alpha 6)
- KLF3-AS1 (KLF3 antisense RNA 1)
- KRT10 (keratin 10)
- LHCGR (luteinizing hormone/choriogonadotropin receptor)
- LHFPL6 (LHFPL tetraspan subfamily member 6)
- MACROH2A1 (macroH2A.1 histone)
- NOL3 (nucleolar protein 3)
- NPEPL1 (aminopeptidase like 1)
- NRSN2 (neurensin 2)
- NRTN (neurturin)
- NUP214 (nucleoporin 214)
- OGT (O-linked N-acetylglucosamine (GlcNAc) transferase)
- PCM1 (pericentriolar material 1)
- PKLR (pyruvate kinase L/R)
- PRAF2 (PRA1 domain family member 2)
- RAP1GAP (RAP1 GTPase activating protein)
- RASGRF1 (Ras protein specific guanine nucleotide releasing factor 1)
- REEP4 (receptor accessory protein 4)
- RIPOR1 (RHO family interacting cell polarization regulator 1)
- RPA1 (replication protein A1)
- RREB1 (ras responsive element binding protein 1)
- SEC23A (SEC23 homolog A, COPII component)
- SHTN1 (shootin 1)
- SMNDC1 (survival motor neuron domain containing 1)
- TACR1 (tachykinin receptor 1)
- TMEM109 (transmembrane protein 109)
- TMEM267 (transmembrane protein 267)
- TRIM13 (tripartite motif containing 13)
- WIPF2 (WAS/WASL interacting protein family member 2)

Down-regulated or lower (77):
IFNGR1, MELK, KALRN, CEACAM5, CDKN2D, AKR1A1, LHX2, SMC1A, CYLD, CDV3, NOSIP, COBL, CD207, AGPAT4, C5, NMT1, CRB1, GABRG2, BCLAF1, YME1L1, AHSG, SPICE1, PGRMC1, SIGLEC8, DIRAS3,
PIK3R3, CIB2, BIRC2, GUF1, CAPN6, ATN1, COPZ1, KRT16, FOLH1, SEC61A2, TFAP2A, CDC42, XPNPEP2, ZNF821, ARHGAP25, SLC37A4, CA14, BTN2A2, EIF2B3, PRUNE1, ZCCHC24, AKIRIN2-AS1, CDC42BPA, CALY, GPR65,
NRG1, FUBP1, ABCA6, COL11A1, APOBEC3G, CD8B, ABCA5, BRD7, PRKAR1B, ATRX, ANKRD2, ULK2, BABAM2, GCAT, CNTLN, ASPN, DAXX, WWC2, PRPF18, API5, CTDSP1, PIGB, BCAT1, DIAPH1, COL10A1,
GFI1B, PTMA
